Organism: Homo sapiens
Source: Enrichr library LINCS L1000 Chem Pert
Set type: genes differentially expressed after treatment with a drug or compound
Resource: https://clue.io/

Up-regulated or higher (69):
ABCG2, ABHD4, AMDHD2, AOPEP, ASS1, ATF3, ATP1B1, BEX3, BLVRB, BST2, CALD1, CCDC92, CLIC3, CLU, COL1A1, COL1A2, COL3A1, CPS1, CREG1, CRISPLD2, CRYAB, CTSB, CXCL12, DLK1, DSP,
EFNA1, EMP2, FADS3, FBLN1, FOLR1, GADD45B, GBP1, GLUL, HEG1, HMOX1, HSPB1, ICAM1, IFI27, IGFBP3, IGKC, IGL, ISG15, JUND, L1CAM, LGALS3BP, LOX, LUM, MARCHF6, MATN2, MINDY1,
MVP, MYL9, NFKBIA, P4HTM, PALLD, PEX11A, PTGDS, SIK1, STMN2, SULT1A1, SYBU, TAGLN, TGFBI, TNFAIP2, TNFAIP3, TOB1, TPM1, TRIM16, TSC22D3

Down-regulated or lower (75):
- ANXA10 (annexin A10)
- ASPH (aspartate beta-hydroxylase)
- AZGP1 (alpha-2-glycoprotein 1, zinc-binding)
- CAMK2N1 (calcium/calmodulin dependent protein kinase II inhibitor 1)
- CCND1 (cyclin D1)
- CEACAM6 (CEA cell adhesion molecule 6)
- CEP15 (centrosomal protein 15)
- CEP170 (centrosomal protein 170)
- CLEC11A (C-type lectin domain containing 11A)
- COL15A1 (collagen type XV alpha 1 chain)
- COXFA4L2 (cytochrome c oxidase hypoxia associated subunit FA4L2)
- CXCL5 (C-X-C motif chemokine ligand 5)
- CYTL1 (cytokine like 1)
- DARS1 (aspartyl-tRNA synthetase 1)
- DOCK4 (dedicator of cytokinesis 4)
- DUSP4 (dual specificity phosphatase 4)
- DUSP6 (dual specificity phosphatase 6)
- EGR1 (early growth response 1)
- EIF5 (eukaryotic translation initiation factor 5)
- ELK3 (ETS transcription factor ELK3)
- ENPP2 (ectonucleotide pyrophosphatase/phosphodiesterase 2)
- ETV1 (ETS variant transcription factor 1)
- ETV5 (ETS variant transcription factor 5)
- FOSL1 (FOS like 1, AP-1 transcription factor subunit)
- G0S2 (G0/G1 switch 2)
- GALNT3 (polypeptide N-acetylgalactosaminyltransferase 3)
- GPX2 (glutathione peroxidase 2)
- HMGA1 (high mobility group AT-hook 1)
- HMGA2 (high mobility group AT-hook 2)
- HPGD (15-hydroxyprostaglandin dehydrogenase)
- IDO1 (indoleamine 2,3-dioxygenase 1)
- ISG20 (interferon stimulated exonuclease gene 20)
- KCNJ15 (potassium inwardly rectifying channel subfamily J member 15)
- LMNB1 (lamin B1)
- MAP4K4 (mitogen-activated protein kinase kinase kinase kinase 4)
- MMP1 (matrix metallopeptidase 1)
- MMP12 (matrix metallopeptidase 12)
- MMP3 (matrix metallopeptidase 3)
- MMP7 (matrix metallopeptidase 7)
- MMP9 (matrix metallopeptidase 9)
- MT1G (metallothionein 1G)
- NAV3 (neuron navigator 3)
- NETO2 (neuropilin and tolloid like 2)
- NRP1 (neuropilin 1)
- NT5E (5'-nucleotidase ecto)
- PHLDA1 (pleckstrin homology like domain family A member 1)
- PITPNC1 (phosphatidylinositol transfer protein cytoplasmic 1)
- PLAU (plasminogen activator, urokinase)
- PROM1 (prominin 1)
- PRSS2 (serine protease 2)
- PRSS3 (serine protease 3)
- PTGS2 (prostaglandin-endoperoxide synthase 2)
- RAC2 (Rac family small GTPase 2)
- RGS17 (regulator of G protein signaling 17)
- SEPHS1 (selenophosphate synthetase 1)
- SLC38A1 (solute carrier family 38 member 1)
- SLC6A14 (solute carrier family 6 member 14)
- SLC7A11 (solute carrier family 7 member 11)
- SLCO4A1 (solute carrier organic anion transporter family member 4A1)
- SMAGP (small cell adhesion glycoprotein)
- SPP1 (secreted phosphoprotein 1)
- SPRY2 (sprouty RTK signaling antagonist 2)
- SPRY4 (sprouty RTK signaling antagonist 4)
- STC1 (stanniocalcin 1)
- STEAP1 (STEAP family member 1)
- STX1A (syntaxin 1A)
- SYNCRIP (synaptotagmin binding cytoplasmic RNA interacting protein)
- TCN1 (transcobalamin 1)
- TFPI (tissue factor pathway inhibitor)
- TFPI2 (tissue factor pathway inhibitor 2)
- TMEM158 (transmembrane protein 158)
- TNC (tenascin C)
- TOX3 (TOX high mobility group box family member 3)
- TPBG (trophoblast glycoprotein)
- VCAN (versican)

Set: LJP006 HME1 24H-AS-605240-0.37
